Organism: Homo sapiens
Source: Harmonizome dataset CM4AI KOLF21J CRISPRi Gene Perturbation Atlas
Set type: gene perturbation
Association: gene-gene perturbation associations by differential expression of gene A following perturbation of gene B
Measurement: gene expression by RNA-seq

Increased expression (233):
PIWIL3, SIM1, TGM1, TBC1D3L, ZFP57, DOK7, EPX, WDR93, PIGZ, GIP, GET4, CELA2A, PSMD5, PLA2G1B, SPINK14, ARHGAP20, BCL2L15, OTP, OXT, SCGN, ZNF208, NPAP1, MISP, ATOH7, SELPLG,
ENPP6, BMP3, GDA, KLHL33, DDX43, DNMT3L, PLCXD3, TBX20, CELA3B, GALR3, OR10AG1, DMP1, SCN2B, SERPINA11, OR10A3, ARSI, GJB3, LMBR1, MUC5B, PAX7, ADH1A, SSTR5, GYPE, GUCY2F, TNFSF15,
GNLY, LONRF3, TXNDC8, NXPH4, PTGER1, PDYN, TM4SF4, HES7, TBX15, SLC39A5, SPMAP2L, TMEM273, H2BC3, SPATA46, PLPBP, SEPTIN14, ST6GALNAC1, ACTA2, RHCG, MLN, RASAL3, TEX46, CPHXL, PNMA6F, FAM240A,
LRRC8C-DT, CPNE8-AS1, H2BK1, ZNF593OS, GNG5B, H2AC19, CFAP73, IHO1, C1QTNF9B, CSGALNACT1, ALG10B, SAA1, PCK1, CDSN, INSRR, MC1R, F8A2, IL6, ZIC4, CD79A, C9, ARHGAP15, NEURL3, IFIT1B, ACSL5,
PAPOLB, SRPK3, SPATA25, IQGAP1, DLK1, SRGAP1, GDF9, IL31RA, CPLX4, SMARCE1, THTPA, PKHD1L1, GLOD5, RNASE11, GOLGA6D, HUS1B, MAB21L2, FIBIN, CGB7, ENTPD3, GP2, KCNA6, MBOAT4, RPA4, NPPA,
CCL27, TMEM132D, NLRP14, DNAJB13, MR1, PSAP, RBM20, PCDHGA3, P2RY12, VWA7, GFRAL, SIGLEC15, SDS, CA5A, NCOA2, HMGB4, LY6G6D, ADCY4, TEX29, EVI2A, LRRC3, SPATA9, PPP1R14C, NANOGP8, TIPE2,
ANKS4B, P2RX1, MRPL18, KLK14, EGR3, SST, ZNF843, OR52N2, GPT2, INPP5F, ST18, GPNMB, COL2A1, CCDC166, CLCNKA, PARP15, KCNH3, LPO, OR14A16, TRAF3IP3, OXER1, CHRNB3, SPAG8, FAM9B, ANXA2R,
MRGPRX2, DCST1, CLEC2D, IRX5, SPINT4, GGN, RERGL, FUT3, ACKR2, LIMS3, SLITRK1, CARD9, DNAJC22, IER5L, BARHL2, OR56A3, CD52, TSC2, WIPF1, LRBA, PAQR7, OPCML, SLC43A1, DNAH12, PXYLP1,
UFC1, MINDY3, DDB2, H2AC7, CLASRP, EFR3A, CEP68, TBCC, PHKG2, INTS5, SIAH3, CASP6, CAPN7, CDC50A, ZNF577, SDHAF2, PSMB4, SLC5A3, ABHD14A, LSS, PCCA, TMEM134, JADE3, ATP11C, OCLN,
OGA, PCDHB15, IER3, HMGCS1, ALKBH2, YARS1, CEP57L1, PDGFRA

Decreased expression (111):
- SLC17A7 (solute carrier family 17 member 7)
- LEF1 (lymphoid enhancer binding factor 1)
- HSPB8 (heat shock protein family B (small) member 8)
- SPTLC3 (serine palmitoyltransferase long chain base subunit 3)
- FKBP6 (FKBP prolyl isomerase family member 6 (inactive))
- LIN37 (lin-37 DREAM MuvB core complex component)
- C7orf78 (chromosome 7 open reading frame 78)
- TSHR (thyroid stimulating hormone receptor)
- NPB (neuropeptide B)
- RGS22 (regulator of G protein signaling 22)
- IFT70B (intraflagellar transport 70B)
- DNAJC28 (DnaJ heat shock protein family (Hsp40) member C28)
- IPPK (inositol-pentakisphosphate 2-kinase)
- CAPN9 (calpain 9)
- TMEM229B (transmembrane protein 229B)
- GMNC (geminin coiled-coil domain containing)
- CD86 (CD86 molecule)
- C9orf152 (chromosome 9 open reading frame 152)
- GABARAPL2 (GABA type A receptor associated protein like 2)
- CAMK2N1 (calcium/calmodulin dependent protein kinase II inhibitor 1)
- ARSA (arylsulfatase A)
- PLIN4 (perilipin 4)
- PTGES (prostaglandin E synthase)
- COLEC10 (collectin subfamily member 10)
- SIRAL2 (SIR2 antiphage like 2)
- SGPP2 (sphingosine-1-phosphate phosphatase 2)
- RHOC (ras homolog family member C)
- P2RY6 (pyrimidinergic receptor P2Y6)
- USH1G (USH1 protein network component sans)
- TLDC2 (TBC/LysM-associated domain containing 2)
- PARVG (parvin gamma)
- FBXL22 (F-box and leucine rich repeat protein 22)
- CCN3 (cellular communication network factor 3)
- MATCAP2 (microtubule associated tyrosine carboxypeptidase 2)
- MINAR1 (membrane integral NOTCH2 associated receptor 1)
- VAV1 (vav guanine nucleotide exchange factor 1)
- TRABD2B (TraB domain containing 2B)
- IDI2 (isopentenyl-diphosphate delta isomerase 2)
- CFAP126 (cilia and flagella associated protein 126)
- RBPJL (recombination signal binding protein for immunoglobulin kappa J region like)
- C11orf42 (chromosome 11 open reading frame 42)
- SYT3 (synaptotagmin 3)
- FAM209A (family with sequence similarity 209 member A)
- RAG1 (recombination activating 1)
- ZNF624 (zinc finger protein 624)
- ZNF547 (zinc finger protein 547)
- DND1 (DND microRNA-mediated repression inhibitor 1)
- DCLK2 (doublecortin like kinase 2)
- TNN (tenascin N)
- PRSS53 (serine protease 53)
- SFI1 (SFI1 centrin binding protein)
- AHCYL1 (adenosylhomocysteinase like 1)
- RASD2 (RASD family member 2)
- GNB5 (G protein subunit beta 5)
- HSBP1L1 (heat shock factor binding protein 1 like 1)
- MROH7 (maestro heat like repeat family member 7)
- SLC71A2 (solute carrier family 71 member 2)
- CLDN1 (claudin 1)
- RNF208 (ring finger protein 208)
- SPINK2 (serine peptidase inhibitor Kazal type 2)
- RGL4 (ral guanine nucleotide dissociation stimulator like 4)
- SMAD9 (SMAD family member 9)
- INCENP (inner centromere protein)
- USP42 (ubiquitin specific peptidase 42)
- GRM7 (glutamate metabotropic receptor 7)
- CRK (CRK proto-oncogene, adaptor protein)
- STK26 (serine/threonine kinase 26)
- CEACAM1 (CEA cell adhesion molecule 1)
- KIRREL1 (kirre like nephrin family adhesion molecule 1)
- SLC35F1 (solute carrier family 35 member F1)
- AJUBA (ajuba LIM protein)
- KIZ (kizuna centrosomal protein)
- MSRB1 (methionine sulfoxide reductase B1)
- UACA (uveal autoantigen with coiled-coil domains and ankyrin repeats)
- ALK (ALK receptor tyrosine kinase)
- ELL3 (elongation factor for RNA polymerase II 3)
- C3orf49 (chromosome 3 open reading frame 49)
- OLFML2A (olfactomedin like 2A)
- IL20RB (interleukin 20 receptor subunit beta)
- TMEM219 (transmembrane protein 219)
- IFT52 (intraflagellar transport 52)
- MRPL37 (mitochondrial ribosomal protein L37)
- UQCRHL (ubiquinol-cytochrome c reductase hinge protein like)
- AKIP1 (A-kinase interacting protein 1)
- MXRA7 (matrix remodeling associated 7)
- ZNF460 (zinc finger protein 460)
- C20orf203 (chromosome 20 open reading frame 203)
- PNPLA8 (patatin like domain 8, phospholipase A2)
- DXO (decapping exoribonuclease)
- NPIPA2 (nuclear pore complex interacting protein family member A2)
- CACNA2D4 (calcium voltage-gated channel auxiliary subunit alpha2delta 4)
- SIRT3 (sirtuin 3)
- ACAD10 (acyl-CoA dehydrogenase family member 10)
- IQCB1 (IQ motif containing B1)
- TTLL1 (TTL family tubulin polyglutamylase complex subunit L1)
- CHRM2 (cholinergic receptor muscarinic 2)
- RUVBL2 (RuvB like AAA ATPase 2)
- UBALD2 (UBA like domain containing 2)
- NOSTRIN (nitric oxide synthase trafficking)
- RIC1 (RIC1 partner of RAB6A GEF complex)
- NPRL3 (NPR3 like, GATOR1 complex subunit)
- TMEM170A (transmembrane protein 170A)
- DNAJC17 (DnaJ heat shock protein family (Hsp40) member C17)
- FABP6 (fatty acid binding protein 6)
- UBE2E1 (ubiquitin conjugating enzyme E2 E1)
- STC1 (stanniocalcin 1)
- IMP4 (IMP U3 small nucleolar ribonucleoprotein 4)
- BORCS5 (BLOC-1 related complex subunit 5)
- RBSN (rabenosyn, RAB effector)
- ZNF853 (zinc finger protein 853)
- RASIP1 (Ras interacting protein 1)

Gene list: CFAP157
cilia and flagella associated protein 157 (NCBI Entrez Gene Database, 286207)
